# ampyrone-4507

Organism: Homo sapiens
Source: Harmonizome dataset CMAP Signatures of Differentially Expressed Genes for Small Molecules
Set type: small molecule perturbation
Association: gene-small molecule associations by differential expression of gene following small molecule perturbation
Measurement: gene expression by microarray

Increased expression (99):
ADAM22, ADCYAP1, AP2A2, APAF1, ASPSCR1, ATN1, ATP10B, BHMT2, BMP10, CALHM2, CASP10, CD52, CEND1, CGA, CHRDL1, CLCA1, CLTCL1, CNGB3, CPED1, CPZ, CREB3L1, CSF2RA, DACH1, DGCR8, DYNC1LI2,
EGFL7, ERAP1, FAM234B, FCER1G, FCGR2C, FGF5, FGFR2, FGFR4, FLT1, FOXE1, FRS3, GGA2, GK2, GK3, GPRC5D, GREB1L, HAS1, HHIPL2, HOMER3, HPX, HSPG2, ICA1, IKZF1, KANSL3, KIF21B,
KIR2DS1, KISS1, KMT2A, LDLRAD4, LY6G6C, MCF2L, MED16, MMP11, MOCS1, MTMR3, NLE1, NOP16, NOVA2, NPY, OR2B6, PAPPA2, PDLIM5, PELI2, PIGQ, PLCB1, PLIN2, POM121L2, PPP2R5B, PPP5C, PRDM14,
PSG4, PTGER4, RAB31, RAB33A, RAD51B, RECQL5, RPL10, RUNX1, RYR1, SCGB1A1, SFI1, SFTPB, SORBS2, SP110, SPRR1A, SPSB3, STAB2, SYDE1, TBX2, TJAP1, TNS4, UPK3B, URB1, VIPR2

Decreased expression (98):
ABCA7 AGO4 ALOX12P2 AMT ANKRD36B AP1AR ARID3A ATAD5 ATG10 ATG16L1 AXIN1 BAX BCKDHA BCL11B BICC1 BTF3P12 CCL27 CDHR2 CERT1 CHM CNNM4 CNTNAP3B CORT DAPP1 DBNDD1
DEPDC1 DGKE DNAJC24 ERN2 FAM169A FKBP5 GATC GCNT2 GINS4 GNG4 GPRASP3 GSTCD GUSBP3 H1-3 H2BC11 H4C3 H4C4 IFI6 IFT54 IL17RA KIRREL1 KRT86 LOC257152 LPAR3 LRCH3
LRRC37A4P MANEA MAP9 MCC MED18 METTL16 MFHAS1 MIS18BP1 MRPL44 MUC3A MXRA8 NABP1 NFAT5 NT5M PCDHA9 POLL PRKAA2 PRKAB2 PRR14L RAP1GAP2 RASA2 RFX7 SKI SLC5A5 SMG1
SNORA21 SNX16 SP1 SPIN1 SPTBN2 SSR3 SYNE3 TBC1D19 TEAD1 TEX15 THRAP3 TIPRL TMEM209 USP36 VASH2 WDR76 ZFP30 ZNF10 ZNF124 ZNF184 ZNF428 ZNF652 ZNF668
